Organism: Homo sapiens
Source: Enrichr library LINCS L1000 Chem Pert
Set type: genes differentially expressed after treatment with a drug or compound
Resource: https://clue.io/

Up-regulated or higher (182):
FYN, KIAA0753, NPEPL1, CREG1, DYRK2, MAMLD1, SQLE, BMP15, MYNN, ARL4C, NUDCD3, PPP6R1, THEMIS2, CFH, DR1, DDX42, REEP4, DENND5B, TAF1A, SRPK3, PNP, PTPRF, ACKR4, HNF4G, DMTN,
MEIS3P1, DSTN, PAGR1, FBXL12, TMEM97, UBQLN2, ANKRA2, UBE2C, UBL4A, DDX52, ZWINT, POGLUT2, RPA1, AP1G2, RNASEH2A, TRIB3, PLXDC1, DCTD, HIGD1B, ZWILCH, CD44, CCL25, CHRD, GULP1, NBR1,
EEF1E1, FLOT1, ATP5PF, ADAMTS7, GRK6, DYSF, ACSBG1, HAB1, AKR1C2, BEX4, SMC1A, MFF, NPM1, PATJ, GGCX, ENPP1, C1QB, TEDC2, PRCP, AK2, INKA2, ABR, PSIP1, PRX, SLC17A7,
GALNS, ELK1, TAF7L, COPS8, GREM2, AGRN, ADCYAP1, AOX1, BCL7C, LY75, BMP2, RBM26, PLXNB1, CIAO3, ARID1A, HMOX2, H2BC4, ARSD, BEST2, APBB2, CASQ1, RASA1, TMEM230, GP9, CDK13,
ANKMY2, CCNA1, HTATSF1, RASL12, DNAAF2, TCP11L1, PLSCR2, AMDHD2, ACSBG2, CLPTM1, FAM174C, CCNF, GPR107, ARHGAP11A, ZNF91, CA12, EPHA3, NSG2, PLXNA1, PRPSAP2, C1QA, DGCR8, KCNQ1, EHD2, COL1A1,
EDA, VCAM1, EPOR, NCR3, ANXA2, GSC2, ERBB2, HFE, CHMP4A, APBA1, POLR1C, VWA7, FOXC2, TRIM13, BAP1, GADD45A, MAP3K4, CALU, DHRS12, CACNA1D, ARHGAP28, EI24, DLGAP2, MTMR7, KCNF1,
HLA-DRA, RASGRP2, APOE, SLC30A10, ITIH4, VAPB, MRM1, RAB3GAP2, BTN2A2, CDC14B, CORO1A, KCNK1, HEMK1, CCKBR, PWP1, GNAI3, CCND2, RASSF8, CCT6A, MAP2K2, GINS3, C11orf71, CCDC59, COCH, ODR4,
COPS7B, NPY, C1orf116, SLC38A6, IGHA1, SZRD1, NPTN

Down-regulated or lower (165):
AASDHPPT, ABL2, ACSBG1, ACTN4, ACTR5, ACVR1, ADD3, ADM, ADRA1A, AFF1, AHSP, AKR1C1, AKT3, ALMS1, ALX3, AMACR, ANGEL2, AP1M2, APOBEC3G, ARHGAP25, ARID4B, ARIH2, ARL3, ASB4, ASXL2,
ATP2A3, AURKA, B3GALT1, BBIP1, BGN, BHLHE40, BICD2, BLTP1, BMP5, BMP7, BTG3, C1orf56, CACNB1, CAD, CAMK2B, CAPZA2, CAPZB, CASP10, CASP3, CCHCR1, CCL18, CCL5, CCND1, CCT3, CCZ1,
CD52, CD55, CD63, CDHR1, CDKN1C, CHD3, CHL1, CLEC4M, CNTFR, COBLL1, COPB2, CR2, CRB1, CRISP3, CROCC, CRYZ, CSPG5, CYP1A1, DBP, DCK, DDX3X, DHRS7B, DIAPH1, DIPK2B, DLEC1,
DMAC2L, DNAI2, DNAJC4, DNASE1L1, DSP, EHMT1, EIF1AX, ELF5, ELK4, ELP5, EPHB1, EPS8, ERLIN1, ESD, ESRRG, EVA1B, EZR, FAM171A1, FCMR, FDFT1, FDPS, FKBP1A, FRMPD4, FZD1, G3BP2,
GABRR2, GAL, GAPDH, GAS2, GATA3, GHITM, GLOD4, GNPDA1, GPAA1, GPR161, H3C8, HCN2, HEBP1, HILPDA, HLA-DMA, HLF, HLTF, HOOK1, HS3ST3A1, IFNA14, ILK, IQSEC3, JMJD6, KDSR, KNG1,
LAMB4, LINC01565, LYRM1, MACF1, MAPKAPK2, MPP3, MTCL1, MYBL2, MYO1F, NMT1, NPAS2, NPBWR2, NUDT9, NUP133, OGT, PDGFA, PIK3C2B, PLA2G4A, PMP22, POP4, PUM2, RECK, RETREG1, RFX5, RNMT,
RUVBL1, SH3BP5, SNHG32, TAF6, TMA16, TMCO1, TMEM243, TOP2A, TP53, TP53BP2, TRIM2, TRMT5, TSPAN6, VAV3, ZNF473

Gene list: CPC014 PC3 24H-BRD-A57107094-10.0
